TCB2
Homo sapiens, Enrichr library LINCS L1000 Chem Pert Consensus Sigs

Set type: genes differentially expressed after treatment with a drug or compound
Resource: https://maayanlab.cloud/sigcom-lincs/#/Download

Up-regulated or higher (246):
ABCB1, ABCC4, ABL1, ACADM, ACKR3, ACTB, ACTG2, ADAMDEC1, ADD3, ADGRL3, ADH5, ADORA2B, ALDH1A1, ANKRD28, AP3S1, APOLD1, AREG, ARG1, ARPP19, ASPM, ATP10B, BAALC, BCHE, BET1, BIRC5,
BMX, BSPRY, CA12, CA2, CAB39, CALML4, CBFB, CCDC86, CCL21, CCNB2, CCNE2, CDCA4, CDK2AP1, CDK6, CEACAM8, CENPE, CENPX, CEP170, CEP68, CHN1, CKB, CLCA1, CLCA4, CLDND1, COL4A5,
CRIP2, CSRP2, CST1, CXCL13, CXCL14, CXCL9, CYP2J2, DEFA6, DENND5A, DEPTOR, DLGAP5, DNAJB1, DNAJB6, E2F2, ECI2, EEF1A2, EGLN3, EIF4E, EIF4G1, EIF5A, ELOVL5, ENOPH1, ENPP2, EPHB2, EPHB3,
EPN2, ETS2, F12, F2R, F2RL1, FABP1, FABP5, FABP6, FAM171A1, FAR2, FHL1, FKBP5, FOXF1, GAL, GBE1, GGH, GLUL, GNG10, GNG7, GOLM1, GPA33, GPSM2, GSN, GUCA2A, GUCY1A1,
HHEX, HIGD1A, HILPDA, HMG20B, HMGCS2, HMMR, HP, HPRT1, HSD17B4, HSDL2, HSPA4L, IFNGR1, IL6ST, INTS12, ITGA6, ITM2C, JAG2, KAT2B, KCNJ2, KCTD5, KHDRBS3, KIF20A, KLF9, KLHL24, KRAS,
KRT20, LEF1, LGALS4, LIMS1, LOX, LPAR1, LRRC17, LSM1, LSM7, MAB21L2, MAGEA3, MAGEA6, MAGEB2, MAP7, MAPK6, MARCKSL1, MED28, METAP1, MEX3D, MMP12, MMP9, MS4A12, MTUS1, MUC2, MYCN,
MYO1D, NETO2, NFIB, NFIC, NOS3, OLFM4, OXA1L, PAQR4, PBK, PCK1, PCLAF, PDE2A, PHLPP1, PIGR, PIK3R1, PLA2G2A, PLPP1, PLPP2, PMP2, PMPCA, PPP2R3C, PRKD3, PRPF4, PRR7, PSMD10,
PUF60, RALGDS, RAPGEF5, RCAN1, RCN2, REG3A, RMI1, RNF144A, ROCK2, RPIA, RPP38, RRS1, RSBN1, SACS, SAP30, SCP2, SCRG1, SGCE, SH3GL3, SHQ1, SI, SLC12A2, SLC17A5, SLC26A2, SLC26A3,
SMAD1, SMTN, SMURF2, SMYD2, SORL1, SOX10, SPARCL1, SPINK4, SPOCK1, SPRY1, SPTSSA, STK39, STMN2, STX10, STXBP6, SULT1B1, SYT1, TBX3, TFF1, TFF3, TGFBR2, TIMM17A, TIMM9, TMEM38B, TMT1A,
TNFAIP8, TRIM2, TRMT61B, TSEN2, TSPAN3, TSPAN5, TUBB2A, TUBB2B, TWIST1, TYRP1, UBE2N, UGP2, UGT8, VPS72, WASHC4, WDR41, WDR82, WEE1, ZBTB18, ZEB1, ZG16

Down-regulated or lower (246):
C7, PODXL, MAST4, FMOD, RCBTB2, ALOX5AP, MGP, TNFAIP2, DAPK1, RELB, S100A6, GBP1, CEACAM6, ABCC10, DKK1, BTG1, TAX1BP3, RNASET2, LYZ, HLA-DPA1, PDGFC, IRAK1, IFI44L, RARRES2, YME1L1,
ANXA5, JAKMIP2, DKK2, SFTPD, MLPH, PDXK, CAV2, WWC2, OFD1, SAT1, LIMCH1, S100A9, CPB1, ISG15, MYO1F, CPVL, OPN3, NFATC3, C5AR1, SERPING1, SP140L, PGAP3, LHFPL6, HTRA1, KDM5D,
NDNF, PDZK1IP1, KLHL21, DOK5, ANXA11, SUSD4, SIGLEC1, GDPD5, SLC2A10, ATIC, BLVRB, PCSK1, GABARAPL1, DDX3Y, S100P, PSMB8, IFIT1, SRC, ID4, TNFRSF11B, EML3, AKR1C1, CTNND1, IFI44, IFI27,
MTCH1, NPY1R, SERPINA1, IRS2, KRT81, CTSH, PIK3CD, KCNJ15, DUSP5, SERPINB2, GAS1, MX1, VEGFA, NEU1, S100A11, VLDLR, PARP12, GATA6, NR4A2, CYP4B1, S100A8, AMIGO2, COL6A3, RBMS1, PSAP,
IFITM3, GYG2, LTB, SLC16A4, AEBP1, KMO, NCKAP1L, FBXL12, SLC24A3, MOXD1, NIT2, SIDT2, CX3CR1, PLAAT3, CCR2, SLPI, ZNF331, IL17RA, FADS1, NPIPB3, SPOCK2, CLIC3, TLR4, LPL, NADK,
NTS, SCD, FXYD3, ALDH3B1, ANXA6, IFIT3, PTPN13, TACSTD2, LCK, MKNK1, ARMCX1, NOTCH2, BHLHE41, CNR1, CDH1, VAT1, OBSL1, FGG, TCF25, EPHX1, GLDC, EVC, VPS28, TLR5, SDC4,
APOBEC3G, STAT1, BASP1, RERE, MOCOS, ADGRG6, NCF2, CFI, S100A7, MAGED1, TM4SF1, TUBB6, COL5A2, CD14, CYP1B1, MMP7, ENPP1, AKR1C2, PEG3, EFHD2, FLNA, PHF11, ERBB2, ESYT1, LASP1,
STEAP3, STAR, APOL1, ANXA10, NEFH, GSTP1, ALOX5, CSTA, EPHA4, HLA-DPB1, FMO1, MNDA, P3H2, LPCAT1, IFI6, CITED2, TNFSF10, RUNX1, LRP8, SMARCA2, LPAR6, ADCY7, MX2, TNFAIP3, KRT7,
PTK2B, TNFSF13, STAT6, GALNT11, RFX5, FST, VCAM1, LPXN, OAS1, GNLY, ADGRG2, TMC5, F8, DCN, THBS1, AQP3, PTGS2, OLFML3, KAZN, INAVA, CDKN1A, CYBB, ABLIM1, ARL4C, HERC5,
CHRDL1, MAMLD1, NELL2, ZC3HAV1, ISCU, FRZB, HOPX, NINL, KYNU, FLRT3, HNMT, CES1, AACS, RABEP2, FOSB, LDB2, AMOTL2, MT1M, NOTCH2NLA, KRT19, TYROBP
